Amydala Transcriptome Changes Germ-Free GSE66828 2
Mus musculus, Enrichr library RNAseq Automatic GEO Signatures Mouse

Study: GSE66828
Set type: genes differentially expressed between conditions of a GEO RNA-seq study

Up-regulated or higher (250):
Coq2, Nrn1, Klhl9, Tuba1b, Ahcy, Dusp5, Arhgap8, Rprd1b, Emc2, Eif3m, Klf10, Hnrnpa0, Ankra2, Hrh3, Zbtb2, Itk, Cdsn, Rpl14-ps1, Erlec1, Clrn1, Usp14, Kifap3, Zfp580, Apol7b, Rab3c,
Lingo1, Ccdc148, Amn, Nr3c2, Sh3gl2, Smyd4, Erdr1x, Insm1, Oca2, Tra2b, Cfap74, Gdap1l1, Rnf2, Zfp703, Gm9726, Doc2a, Atp5mc1, Utp3, Slc60a1, Hnrnpa3, Dusp6, Cabyr, Junb, Rbmxl1, Sccpdh,
Trim30d, Lrp11, Lix1l, Lrrc4b, Fos, Ier2, Slco1a4, Krt73, Gnb1l, Tpm3-rs7, Crybb3, Itgb3bp, Net1, Gadd45g, Ifit2, Adgra3, Pard6b, Zfp729b, Rgs7, Klhl40, Gemin4, Crb1, Krt77, H2-K1, Znf41-ps,
Actr3, Palm3, Tsku, Mrpl9, Acvr1, Vgf, Iffo2, Rpl26, Gpr45, Vps35, Dusp1, Ankrd35, BC089491, Rbm3, Nfkbia, Med17, Casp9, Sub1, Rnaseh1, Rbbp7, Nab2, Rtca, Btg2, Rab34, Pls3,
Ola1, Ccdc3, Tada2b, Sstr3, Fjx1, Usp51, Mcm6, Sp6, Armc8, Lmna, Sarnp, Peli1, Hycc1, Qtman, Sv2b, Hint2, Mis12, Chchd2l2, Kcnip3, Rragb, Phf13, Fam43b, Rara, Zfp938, Rilpl2,
Rbp1, Dnajc27, Vcp-rs, Osbpl11, Smap1, Tubb2b, Ywhaz, Nanos1, Cebpd, Ogfrl1, Chic2, Efcab10, Syce2, Cck, Zfp87, Epm2a, Gm3373, Uqcc1, H2-T10, Dpyd, Arc, Crppa, Tymp, Ptpn20, Tuba1a,
Gtf2h1, Syap1, Jun, Zfp788, Bok, Gm13835, Napb, Sgsm1, Phospho1, Efna2, Kcng2, Ninl, Mrpl47, Rps26, Dhrsx, Htr7, Ifitm10, Gm5113, Nr4a1, Cyb5r1, Plaa, Egfl8, Ifngr2, Rpl21, Gm10443,
Tusc1, Ppp1r14c, Xrcc5, Atraid, Slc17a7, Lmo1, Irf2bpl, Gm13841, Tiprl, Sik1, Sp3, Rtf1, Smim8, Ppp2r2b, Rpl7l1, Mal2, Tmem40, Efna3, Lefty2, Sap130, Mterf2, Gm8210, Taf7, Gadd45b, Mas1,
Rab6a, Rpl5, Slamf9, Egr2, Mafk, Mxd3, Tomm20, Gabra2, Frrs1l, Gm7666, St8sia4, Ccn1, Ube2ql1, Vps4b, Neurod2, Rnf135, Bag4, Atxn10, Gm6034, Thumpd1, Gimap6, Tgif2, Slc24a3, Tmem9b, Yjefn3,
Baiap2l2, Tusc3, Septin7, Syt4, Gm5617, Celf4, Egr4, BC002163, Tbl1xr1, Csrnp1, Pter, Rab3d, 9330132A10Rik, Mtpap, Nop58, Golga7b, Tfg, Kpna2, Basp1, Ociad2, Pikfyve, Rab5a, Creb3, Slc30a1, Aox4

Down-regulated or lower (250):
Pacsin2, 4930447C04Rik, Xlr3b, Csf1r, Stag3, Mtr, Pcdhgb5, Il11ra1, Entpd3, Pmel, Polr2a, Arhgef37, Sh3pxd2b, Nat8f3, Vill, Szt2, Whrn, Fndc1, Slc25a51, Ackr1, Vrk1, Zbtb37, Gm2237, Atxn2l, H2-T22,
Catsperg2, H2-Q2, Epor, Serpina9, Ablim2, Atxn7l2, Plod1, Gm6563, Fcgr2b, Hbq1b, Nsmaf, Fbxw17, Ehd2, Zfp966, Ccdc8, Nxpe4, Robo3, Pde10a, Hpgds, Glns-ps1, Cd164l2, Cntrl, Rarres1, Cc2d2a, Gm14391,
Rpp25l, Smim1, Daam2, Gm8281, Rgs11, Prss56, Lypd6b, Kpna2rt, Parvg, Tmem44, Sh3rf2, Mme, Carmil3, Inf2, Ccl27a, Actr3-ps, Tgfbr3l, Sspo, Ldhb-ps, Gm13002, Scube3, Pde7b, Htr1d, 3000002C10Rik, D830030K20Rik,
Reg2, Ahcyl, Trp53inp2, Wdr90, Gm3020, Mrpl33, Uba7, Ccr1, Hsd17b8, Ppip5k2, Atpsckmt, Cd209c, Whr1, Cx3cr1, Abi3, Gm3636, Ankrd37, Trim12c, Niban3, Arrdc2, Sgsm2, Adgre5, Notch3, Fyco1, Rps26-ps1,
Tmem38b, Fblim1, Fhip1b, Galt, Ring1, Laptm5, Mmrn2, Dnah2, Taf4, Arhgap33, Prl8a1, Casc3, Cyp2s1, Gm14322, Gm8108, Pdia5, Trak2, Gm14150, B3gnt2, H4c14, Nqo2, Gm14654, Gm3667, Sigmar1, Agrn,
Fads2, Rtel1, Zfyve26, Pank4, Tpm3, Asah2, Snrnp25, Cpsf1, Pcx, Pex6, Cbx7, Sfrp5, Kcnt1, Mettl3, Fam114a2, Adamts10, Ciz1, Cacna2d2, Grin2c, Gbp10, Srgap1, Drd2, Prima1, Unc93b1, Btk,
Spata13, Zfp968, Zfp970, Hsf1, Vti1a, Exd2, Ift172, Ccnl2, Itgb2, Arhgap22, Ddx11, Gpr17, Creb5, Nat10, Upb1, Phb1, Epb41, Ssbp4, Igfbp5, Tuba1c, Tincr, Actn2, Gm2011, Lcor, Acp6,
Dscc1, Gm10409, Syt2, H2-T24, Kdm4b, Gm3512, Rpsa, Gm14117, Dctn3, Mrpl35, Gm3248, Arhgap4, Sned1, FUT10, Sytl5, Entpd1, Ikbkb, Plxnb1, I830077J02Rik, Gm14324, Mus81, Pot1a, Col5a3, Col11a1, Podxl,
Il11ra2, Pla2g7, Pcdhga9, Gpc2, C2cd5, Ryr1, H2-Eb1, Gpr88, Ldb3, Csf3r, Fermt3, Caskin2, Lmf1, Gm14305, Acat3, Pnpo, Rreb1, Rgs9, Gm11578, Gm42791, Tac1, Ttpa, Abcc5, Gm10039, Flna,
Zfp972, Rxrg, Hr, Rassf4, Sppl2b, Xlr3a, Gfm2, Col7a1, Kcnip2, Tcirg1, Leng8, Gpr6, Pyroxd1, Col24a1, Pnpla6, Gm7061, Gm14296, Gm14137, Gm21742, Sp110, H2-T23, Gm3488, Srrt, Fn1, Tacstd2
